Gene set: BA-59-QN98_1uM
Species: Homo sapiens
Database: Harmonizome dataset NIBR DRUG-seq U2OS MoA Box Gene Expression Profiles
Description: Dose=1uM, AX-024 targeting NCK1, NCK2 (Novartis, 56949412)
Link: https://pubchem.ncbi.nlm.nih.gov/compound/56949412
Set type: drug perturbation
Association: gene-drug perturbation associations by differential expression of gene following drug perturbation
Measurement: gene expression by RNA-seq

Increased expression (12):
- RPL36A-HNRNPH2 (RPL36A-HNRNPH2 readthrough)
- TIMM8B (translocase of inner mitochondrial membrane 8 homolog B)
- VAPA (VAMP associated protein A)
- NME1 (NME/NM23 nucleoside diphosphate kinase 1)
- ATP5F1E (ATP synthase F1 subunit epsilon)
- CDKN3 (cyclin dependent kinase inhibitor 3)
- UBB (ubiquitin B)
- NAA10 (N-alpha-acetyltransferase 10, NatA catalytic subunit)
- APRT (adenine phosphoribosyltransferase)
- VRK1 (VRK serine/threonine kinase 1)
- SHBG (sex hormone binding globulin)
- CHTF18 (chromosome transmission fidelity factor 18)

Decreased expression (2):
ZNF740 BTBD10
